# GABRA5

Organism: Homo sapiens
Source: CM4AI KOLF21J CRISPRi Gene Perturbation Atlas, Harmonizome

Up-regulated genes (250):
DBR1, RGS11, MOS, AOC3, SEL1L2, PRSS51, USP32, TMEM52B, TMEM272, TSPAN1, GRM6, CERKL, SIGLEC15, SRGN, LRRC4, CKM, PIERCE2, FLT3LG, IL11, RAD21L1, MAB21L1, RANBP3L, DNTT, SLC18A2, GAL3ST2,
RAB42, NR1I3, CKS1B, GOLGA6C, TYR, CIMAP2, PIANP, CYP51A1, FRK, DUOX2, KLK11, CDC42BPG, MUC5B, SAMD5, TRPA1, MYBPC1, RAB5C, SPRR2F, ATP2A2, S100A2, RHOXF2, NCCRP1, LSM5, TRPV3, CRIP1,
ADIRF, ZNF827, MPL, SPINT3, KCNJ2, FNDC9, RASSF9, CLDN34, KLHL24, KRT86, PHOSPHO1, NT5C1A, SLC13A2, PCDHA2, CFAP276, FOXD1, EIF3CL, PAQR9, PRKCG, APOB, MSANTD1, CTXND2, CLEC5A, TASL, SPMIP3,
NEGR1, ART3, ZNF750, ABRAXAS2, KCNA6, CLTB, CPLX1, PLCD4, TMEM150B, GATA4, ERICH5, TRIM17, NWD2, GGA2, ABRA, GJD3, PDE2A, AMER2, EFCAB3, PRG4, TTC22, CDH17, MAGEC3, CCDC154, MDC1,
SMIM38, CDHR4, CARD9, UPK3A, IRX3, OPRL1, FBXL19, FAM221B, PARP3, TTLL2, PXDC1, LIX1, RIIAD1, TMPRSS11D, GREM1, CFAP141, CDIP1, CDHR2, BTLA, SLC22A13, DMRTC2, CHRNG, CORO6, ECM1, PSORS1C1,
FGF9, FNDC7, CLDN9, TRPV2, TMSB15A, MARCOL, ZNF655, ACOT12, GREP1, RGS8, KCNA4, SELPLG, TMEM121B, COQ4, RHOJ, HLA-DOA, HTR3E, EXOC1L, GSTM5, GAD1, MAST4, ASPN, ANXA1, ASB12, OR2A14,
ERFL, BEAN1, CCDC3, CMTM2, SHISAL1, TAPBPL, PRR22, CDKN2B, GPAT2, SAMD11, DMBT1, ZNF705D, CHRFAM7A, GABRR1, DYNAP, ITGB3, IL1R2, IP6K3, NDUFB9, C7, LY6L, RND1, CDC123, ALX1, SERF1B,
C22orf42, RTL5, LINGO3, GPR22, ARHGAP15, NRN1, TBXA2R, CXCL2, PSD4, RFPL1, PKD2L1, GMNC, RBM23, EXOC3L1, CRACDL, LRRC43, BRINP3, NPFFR1, IZUMO4, MYO5B, CFB, IL21R, ATG2B, LOC122526780, CXCR5,
REXO2, CARNS1, CYP2D6, SGCA, IMPG2, RGS4, NLRP3, IL9R, ASPA, IDUA, ABCA4, TEX12, OR2AE1, LIAS, HPS5, SLC68A1, POTEI, GH2, EMCN, SLC5A1, DNASE1L3, NOP53, CRX, THEM6, LMO1,
KPNA6, NXNL2, GAS2L2, PCDHGA7, USP44, ETV3L, CRYAB, LGALS2, TLK1, FOLH1, FCRLB, KIF4B, GATB, RGPD4, DEFB135, MTIF2, PDE11A, TAAR1, FAM240A, MICU1, OOSP1, SIX1, SLC26A4, TMPPE, MCHR2
